Oltipraz
Homo sapiens, Enrichr library LINCS L1000 Chem Pert Consensus Sigs

Set type: genes differentially expressed after treatment with a drug or compound
Resource: https://maayanlab.cloud/sigcom-lincs/#/Download

Up-regulated or higher (246):
ABHD3, ADD3, ADGRA3, ADH1B, ADIPOQ, ADIRF, AGTR1, AHR, AKAP12, ALDH1A3, ANXA10, APEX1, APLP2, ARHGEF40, ARPC1B, ASS1, ATAD2, ATP6V0E2, BAALC, BACE2, C3, CALHM2, CANT1, CANX, CAPN2,
CCDC86, CCN3, CCT2, CD14, CD320, CD8A, CDKN1B, CDT1, CEP57, CFB, CFH, CHI3L1, CIAO3, COL3A1, COL6A3, CP, CPOX, CRABP2, CST6, CST7, CTSK, CXCL6, CYP1A1, DCLK1, DDB1,
DDX21, DEPP1, DHCR24, DHRS3, DLG5, DNA2, DNAJA3, DNAJB9, DNAJC12, DOK5, DUSP2, DYRK3, E2F2, ECM2, EIF5, ELANE, ELOVL5, EPB41L1, FABP4, FAH, FAM171A1, FASN, FCGBP, FEN1, FMOD,
FOXC1, FXYD5, GABRE, GABRP, GATAD2A, GLUL, GNAI1, GNAQ, GPRC5A, GSDMB, GTF2H4, GZMA, HEATR1, HGF, HIRA, HLA-DQA1, HMGCS1, HMGCS2, HOXB7, HPRT1, HSP90AA1, HSPA5, HSPA6, HSPA8, HSPA9,
HTRA2, IKBKE, IL32, INPP4B, IRAK3, IRS2, ISYNA1, ITM2A, KIAA0753, KRT14, KRT19, KRT7, L1CAM, LHFPL6, LOX, LPAR1, LTF, MAB21L1, MAGEA3, MAGEA6, MAOB, MAP7, MED24, MEIS2, MEOX2,
MGP, MPO, MRPS30, MSLN, MTAP, MTMR2, MUC16, MYH11, NBPF10, NDUFS3, NDUFV1, NFATC3, NFIB, NNMT, NR2F2, NSD2, NTRK2, NUP160, NUP85, NVL, OXA1L, PC, PCNA, PCOLCE2, PCSK5,
PDGFD, PGGHG, PHKG2, PI3, PIEZO1, PIP, PLAT, PLIN1, PLIN2, PLPPR4, POSTN, PPARG, PPOX, PROM1, PRPF19, PRTN3, PSMB5, PSMD4, PTGER4, PTGES, PTN, PTP4A2, PTX3, PXDN, RAD23B,
RARRES1, RASSF1, RBPMS, RGCC, RGS1, RHOBTB3, RPN2, RUNX1, S100A2, SAP30, SCN3A, SDF2L1, SEC14L2, SERPINA3, SERPINB3, SERPINB4, SERPINF1, SFRP4, SLC1A3, SLC22A4, SLC2A3, SLC43A3, SLC5A6, SLPI, SNCAIP,
SORBS1, SORBS2, SOX9, SPDEF, SPON1, SPRY2, SSPN, STAB1, STEAP3, SUPV3L1, SYBU, TAGLN, TBXA2R, TCN1, TFAM, TFPI, TFR2, TFRC, THBS2, TIAM1, TIMP1, TIMP4, TLR4, TMC6, TMEM135,
TMEM223, TMOD1, TNFAIP2, TNFAIP6, TNIK, TPBG, TPK1, TPSAB1, TPSB2, TUBB, TUBB4B, TWIST1, UBE4A, UQCRC2, VCAN, VSIG4, VTCN1, WSB2, YBX3, YWHAH, ZEB1

Down-regulated or lower (243):
AAMDC, ABHD6, ABLIM1, ACAT2, ACTA1, ADAP2, ADGRG2, ADGRG6, ADGRL2, ADM, AFP, AKR1B10, AKR1C3, ALCAM, ALDH1A1, ANXA1, ANXA4, AREG, ARL4A, ATG3, ATP6V0E1, ATP6V1D, AUTS2, BEX1, BEX3,
BLNK, BST2, C2CD2, CA2, CAMK2N1, CAPG, CARMIL1, CASP1, CASP10, CASP2, CAST, CD38, CD40, CDC20, CDH1, CDH16, CEACAM5, CEACAM6, CHIC2, CLCA2, CLIC3, CLIP2, COA3, COQ2, COQ8A,
CPVL, CREB3L2, CRNN, CSF2RB, CSRP2, CTSV, CX3CL1, CXCL9, CYB5A, DAPK1, DDX3Y, DDX42, DPEP1, EAF2, EEF1A2, EGF, EGR2, EIF1AY, ENPP4, EPCAM, EXOC5, F2RL1, FAM162A, FGFR4, FLRT3,
FOXF1, FXYD2, FZD5, GM2A, GPX2, GSN, GSTA1, GSTA4, GSTP1, HDDC2, HERC5, HERC6, HMG20B, HMGN3, HSD11B2, HSPB6, IFI44, IFI44L, IFI6, IFIT1, IFIT3, IGFBP2, IGFBP5, IMPA2, IRF7,
ISG15, ITGA6, ITGAE, JARID2, KIAA0930, KLF10, KMO, KYNU, L1TD1, LAMP3, LAMP5, LAT2, LDHB, LEFTY1, LGALS2, LGALS3, LIN28A, LITAF, LPCAT1, LSM5, LSM7, LY86, LY96, LYZ, MAFB,
MAN2A1, MARCKS, MFAP3L, MGLL, MME, MOB4, MT1E, MX1, NANOG, NDN, NDNF, NDRG1, NFATC4, NLRP2, NPC2, NPTX1, NRCAM, NSG1, NTS, NUDT9, NXN, NYNRIN, OAS2, OLFML3, PBX1,
PDGFC, PERP, PHKA1, PLA1A, PLBD1, PLCB4, PLD3, PLEK, PLS3, PLXNC1, PPA2, PPFIBP2, PRNP, PVALB, PYCARD, QPCT, RAB15, RAB3B, RAB40B, RABAC1, RARRES2, REEP1, REG1A, REG1B, REG3A,
RNASE1, RPS27L, RPS4Y1, RSAD2, RUBCNL, S100A10, SALL1, SCARB2, SCGB1A1, SDC1, SEL1L3, SELENOW, SELL, SERPINB9, SERPINE2, SFN, SFRP1, SFTPA2, SGK1, SGPP1, SH3BP4, SHROOM2, SHTN1, SLAMF7, SLC3A1,
SLC7A11, SLC7A7, SNCA, SNX2, SPINT2, SPP1, SRC, ST6GALNAC2, STAT1, STUB1, TACSTD2, TARBP1, TBC1D9, TCEAL9, TCF21, TGFBR2, THOC7, TIMM13, TKTL1, TMEM131, TNNC1, TNNT1, TNS3, TP53I3, TPD52,
TSC22D2, TXNDC9, TXNIP, UBQLN2, UPP1, UQCR11, USP7, VAMP8, VOPP1, VSNL1, VWF, ZBTB38, ZFYVE16, ZNF134, ZNF32, ZNF586, ZNF587, ZSCAN18
